Organism: Homo sapiens
Source: ChEA3 benchmark signatures
Content: genes that go down after a single transcription factor is knocked out, knocked down or overexpressed (GEO study)

Genes (251):
ABCA13, ABCC3, ABO, ADAMTS15, ADGRE4P, ADTRP, AGMAT, AIFM3, ANGPTL4, AREG, ARHGDIB, ARMCX1, ART4, ASIC5, ATP2C2, AXL, BANK1, BCHE, BIRC3, BLK, BRDT, BTC, C3, CASP4, CASP5,
CATSPERB, CBLC, CCL13, CCL20, CD38, CEACAM6, CFAP251, CLCA3P, CLDN10, CLDN5, CLEC18A, CLRN3, CP, CRIP1, CSF3, CSN2, CST6, CT83, CTHRC1, CTSF, CXCL1, CXCL2, CXCL8, CYP4F12, DDX3Y,
DDX43, DGKG, DKK1, DNAJA4, DNM3OS, DRC11, EDDM3A, EDN2, EGR1, EID3, EPHA1, EQTN, EREG, ERVMER34-1, FABP7, FAM162B, FAM53B-AS1, FBP1, FERMT1, FETUB, FOXL2, FREM3, FUOM, G0S2, GALC,
GAPT, GATM, GCNT3, GJB6, GOLT1A, GPR87, GRIK4, GRM5, GSTM4, GUSBP5, GYPB, HACD4, HAL, HCG4, HENMT1, HMMR-AS1, ICAM1, IGHV3-48, IL6, IL6R, IMPG2, ITGB2, KLB, KLF17, KLRF1,
KRT24, KRT7, KRT72, KRTAP12-2, KRTAP3-3, KYNU, LAD1, LCN2, LGSN, LINC00484, LINC00689, LINC00707, LINC00899, LINC01106, LINC01186, LINC01232, LINC01410, LMO3, LTB, LY6K, LY96, MAOB, MARCHF4, MEST, MFSD6L,
MGST1, MIR155HG, MLPH, MMP1, MOG, MS4A1, MT1B, MT1G, MT1H, MT1L, MT1M, MT1X, MT2A, MYEOV, MYF5, MYF6, MYH7, MYOF, MYRFL, NANOG, NCEH1, NEURL3, NFKBIA, NMRAL1, NMRAL2P,
NNMT, NQO1, NSUN7, NT5E, NUDT16L2P, OASL, OOEP, OR11H12, OR13C4, OR2V2, OR2W3, OR7G3, P2RY2, P2RY6, PCAT7, PCDHB6, PCSK9, PDZK1IP1, PKP3, PLAU, PLBD1, PLEK2, PLEKHS1, PLIN2, PNLIPRP2,
POLN, PON3, PPP1R14A, PPP1R3C, PSMB8, PSMD5, PTGIS, PTPN20, PTPRT, RAMP1, RARRES1, RHBDL2, RIT2, RNF175, RNLS, RPS4Y1, RPS4Y2, RXFP2, S100A6, SACK1A, SCEL, SDR16C5, SEMA7A, SERPINB9, SFTA1P,
SFTA3, SLC16A3, SLC17A8, SLC22A13, SLC25A18, SLC66A1LP, SLCO1B3, SLCO2B1, SLFN13, SNHG14, SNTN, SOD2, SP5, SP7, SPATA8, SPINK1, STK32B, TACSTD2, TAS2R7, TDRD1, TERB1, TGFBI, TGM2, TLR1, TLR2,
TLR6, TM4SF1, TM4SF19, TMC5, TMEM156, TMEM45B, TNFAIP2, TREM1, TTTY12, TTTY15, TUBAL3, TXNRD1, UBASH3A, UBD, UBE2E1, UGDH, UMODL1, UPK3A, USP9Y, VN1R4, ZC3H12A, ZC3HAV1L, ZFP42, ZNF114, ZNF22,
ZNF560

Experiment: MYC KD HUMAN GSE54872 CREEDSID GENE 1307 DOWN
